Set: Ropivacaine (hydrochloride monohydrate)_SNU-423
Species: Homo sapiens
Database: Harmonizome dataset Tahoe Therapeutics Tahoe 100M Perturbation Atlas
Description: Ropivacaine (hydrochloride monohydrate) perturbation in SNU-423 cell line (Tahoe Therapeutics)
Set type: drug perturbation
Association: gene-drug perturbation associations by differential expression of gene following drug perturbation
Measurement: gene expression by RNA-seq

Increased expression (100):
IGFN1 TRIO KCNMA1 EEF2 HDAC9 GBE1 PDE10A SOD2 FMNL2 NAP1L1 ZMIZ1 ATXN1 NAV2 FNIP1 SPDYA MLPH INTS6 UBC MYOF FLNB HIVEP2 APLP2 RPS27A AFF3 SFPQ
TMEM132D PRELID2 FLNA ASPH ZHX2 GRIN2A ABL2 ZSWIM6 COL5A1 EGFR IMMP2L BACE2 HSP90B1 FRMPD4 SDK1 TBC1D22A CEP250 IQCJ-SCHIP1 ABCA1 PPP1R15A ENO2 CDH13 MYH9 P4HB SMG1
SQSTM1 JMJD1C MMP12 SLC39A11 ABTB3 DOCK5 SPSB1 TRIM25 RND3 KDM4C MAGI2 OGA NOTCH2 RPS3 ADM HUWE1 PFKFB4 ANKRD36 STAT3 PRKCE DSCAM BNIP3L LAMC1 DTNA AGAP1
GPC6 DUSP10 COL8A1 KIRREL1 ARFGEF3 BRD2 RBMS3 ZNF638 TMEM263 DDX3X ITPR3 RPS6KA2 PHC3 FAM219A MGAT5 SLC35F3 FER GIGYF2 PPP1R10 SPTAN1 COL7A1 RASA3 CREBRF CTNNA1 SETX

Decreased expression (100):
VIM GAPDH FN1 RPS6 NAMPT IGFBP3 HLA-B FTH1 BICC1 VCL HIF1A ITGB1 GLIS3 EXT1 MT2A FTL B2M PGK1 DCBLD2 IFIT3 RPL35A MARCKS RPLP1 ANXA2 MKI67
SERPINE1 TMSB4X CD44 STAT1 PHLDB2 TMSB10 IFIT2 COL1A2 TOP2A EIF1 CENPF THBS1 KPNB1 PTMA SFTPA2 EDIL3 TPM4 RPL19 SPARC GNAS RPS8 YWHAZ TUBB RPS19 SLC38A1
IFITM3 MAP4 RPL36A HLA-A ACTG1 RPL35 AKAP12 VCAN BNIP3 BASP1 TXNIP UGCG CDCP1 EGR1 S100A9 PNRC1 RPL12 RRBP1 NCOA7 KLF6 SCD HLA-C ICAM1 RPL34 RPLP2
RPLP0 IER3 PLOD2 PHF21A PAPPA RPL36 P4HA2 RPL32 PALLD RPS23 ANLN SRGN TNNC1 KIF4A TMEM41B TXNRD1 RPS2 QKI ASPM RPL26 CXCL8 RAD21 NUCKS1 ERRFI1 RPL8
